Organism: Homo sapiens
Source: Enrichr library MCF7 Perturbations from GEO
Set type: genes differentially expressed in MCF7 cells after a perturbation
Resource: http://www.ncbi.nlm.nih.gov/geo/

Up-regulated or higher (339):
ABLIM1, ACTA2, ADAR, ADGRG6, ADORA2B, ADRA1D, AEN, AKR1B10, ALDH1A3, ALDOC, ANKRD1, ANP32AP1, ANXA1, ANXA2P3, ANXA3, APH1A, APOBEC3B, APOBEC3H, APOE, ARHGDIB, ATP5MK, ATP6V1F, B2M, B4GALT4, B9D1,
BAIAP2L1, BATF, BBLN, BCAS1, BCL2L13, BEX2, BRI3, BST2, BTG3, C19orf33, C4orf33, C6orf89, CACNG1, CAPN8, CCDC124, CCDC28A, CCL20, CCL5, CDA, CDC42EP5, CEACAM5, CEACAM6, CEBPD, CFB, CHCHD10,
CHCHD5, CHRNB1, CIART, CKMT1B, CLDN7, CLDND2, CNFN, COX14, COXFA4L3, CREBRF, CXCL8, CYB5A, CYP1A1, CYP1B1, DAPK3, DBP, DDB2, DDIT3, DDX60, DEFB4A, DHRS3, DHRS7, DMKN, DPM3, DRAM1,
DRAP1, DTX3L, EDN1, EFEMP1, EIF2AK2, EMP1, ERP27, ERRFI1, F11R, FABP6, FAH, FAM163A, FAM170B, FAM219A, FSTL3, FTH1, FTH1P3, GABARAPL1, GADD45A, GDF15, GLDN, GNG5, GOLT1A, GPR37L1, GPR87,
GRAMD2B, H19, H4C12, HCFC1R1, HELZ2, HERC5, HERC6, HILPDA, HLA-A, HLA-B, HLA-G, HMOX1, HPS3, HRK, HS6ST2, HSD17B14, HSD17B8, HSH2D, HSPA2, IFI27, IFI27L2, IFI35, IFI44, IFI44L, IFI6,
IFIH1, IFIT1, IFIT2, IFIT3, IFIT5, IFITM1, IFITM2, IFITM3, IFNB1, IGF2BP2, IL6, INHBB, INPP4B, INSIG1, IRAK2, IRF1, IRF7, IRF9, ISG15, ITGA5, ITGB2, KCNN4, KIAA0513, KLF13, KLHL24,
KRT80, KRT81, KRT86, KRTCAP3, LAMTOR1, LAP3, LCN2, LCP1, LGALS3BP, LIMA1, LINC00052, LINC02875, LMCD1, LTB, MAFA, MB21D2, METTL27, MGLL, MGST3, MICOS13, MITD1, MSMB, MTLN, MTMR11, MVP,
MX1, MYEOV, MYL5, MYO1B, NAA38, NAPA, NCOA7, NDUFA3, NEDD9, NEURL2, NFE2L1, NFKBIA, NMI, NPM3, NRAD1, NRP1, NTN4, NTPCR, NXNL2, OAS1, OAS2, OAS3, OASL, OPTN, OR56B1,
OVOL2, PAQR7, PARP10, PARP12, PARP14, PARP9, PBX2, PDE6B, PEX11B, PFDN6, PGCKA1, PGLS, PGM1, PHLDA3, PIK3IP1, PLA2G10, PLA2G4C, PLAAT4, PLEKHG6, PLLP, PLSCR1, PNCK, PNMA2, POLD4, PPP2R2A,
PPP3R1, PROSER2, PRPH, PSG4, PSMB10, PSMB9, PSME1, PSME2, PTRH1, PYGL, QTRT1, RAB29, RAB32, RAB3IL1, RASD2, RASGRP1, RBMS2, RBP7, REC8, RENBP, RIGI, RILPL2, RIT1, RLN1, RNA28S5,
RNASEK, RNF181, RNF31, RPL13AP6, RPL27, RPL31, RPL35A, RPL36, RPP25, RPPH1, RPS18, RPS21, RPS28, RRAGD, RRAS, S100A10, S100A11, S100A12, S100A14, S100A6, S100A7, S100A8, S100A9, SAMD4A, SAMD9,
SAT1, SAT2, SCIN, SEL1L3, SELENOM, SELL, SHFL, SHROOM3, SLC7A5, SLC7A6OS, SMCO4, SNAR-A1, SNHG32, SNHG5, SNORA25, SNORA64, SNORD13, SOD2, SP100, SP110, SPACA9, SPINK1, SQSTM1, STAT1, STAT2,
STAT4, STK38, STOM, STRA6, STS, SULF1, SYNGR3, TACSTD2, TAP1, TAP2, TEX19, TFPI, TGFB2, TIMM9, TIMP2, TMEM126A, TMEM140, TMEM256, TMEM45B, TNFAIP2, TNFAIP3, TNFRSF12A, TNFRSF21, TNS3, TOMM7,
TPP1, TRAFD1, TRIM21, TSC22D2, TSPAN1, TTLL4, TXNIP, UBD, UBE2L6, UQCC2, VAT1L, ZC3HAV1, ZNF581, ZNFX1

Down-regulated or lower (261):
SLC1A1, ZNF512B, LYSMD2, FOXP1-IT1, TAF6L, MRPS16, ASCL1, EPHA4, UBE2B, KCNF1, FAT1, SLC39A6, SLITRK6, ZNF185, SLC5A8, PMP22, NOL9, GLA, ADAMTS19, CEP135, SREBF2, DDI1, GPX3, HACD4, GJA1,
TRIB1, RAB4A, TCHH, EPHX4, SCUBE2, SSTR2, EVI5, TELO2, PRNP, REEP1, AKR1D1, SRSF6, AXIN2, FZD3, STRIP2, HENMT1, ZNF786, PAPSS2, TMEM254, TH, ADCY9, HS3ST3A1, CCN2, HNRNPAB, HOOK1,
FAM3C, SLC16A10, CCN5, KCNJ8, KLF2, SFXN2, DIPK2A, UBE2Q2, SLC43A2, NT5DC2, TPMT, TYRP1, ESR1, UGT2B17, RRP15, TMEM154, OTUD6B, GLS, ZCCHC24, PLXDC2, SYBU, CSRNP1, ZNF223, MIR646HG, FOSB,
SLC22A5, PPP3CA, CDH26, MAFB, FKBP4, RBM14, BAMBI, PPP1R3C, RPRM, HMGB3, MAP3K6, TRIM52, IL18, GHR, ELOVL2, TENT5A, FN3KRP, GALNT3, NFIB, TRAK2, PLIN5, TFAP2C, PTBP1, VGF, RAB8B,
SLC35D4, STOX1, ZNF10, MYB, BRI3BP, SAYSD1, CAPN13, PLBD1, WDR74, SIGIRR, BMP7, CD44, SPHAR, ATP6V1G1, OPN3, FRMD4A, EIF2AK4, RNF150, LANCL2, TFF3, NR4A2, ACOX2, CA12, CXCL12, GPD1L,
NBEAL2, FAM217B, SEMA4A, HAUS2, GPER1, RAMP3, NUBPL, ZNF486, CCDC85A, ITCH-IT1, MLEC, COQ10A, CASTOR3P, DPY19L1, RHBDL2, SIPA1L2, MAN2B2, CHD5, AOC4P, UGT2B15, RAB31, UBE2Q1, SGK3, NETO2, MTMR9,
OSTCP2, IRX4, CCDC92, WDR73, FAM178B, NFYB, TOB1, PTGR2, SLC2A4RG, PHLDA2, DCPH1, DACH1, PTGER4, UPK1A, CDK19, AMMECR1, ZNF763, SLC38A1, WRAP53, RAB11FIP3, HES6, TRIM8, TBC1D31, RFWD3, EDRF1,
SLF2, GBE1, ZNF653, KIF15, MAMLD1, CD58, PTPN11, TIPARP, WFS1, SUSD2, RET, LEMD3, CADM1, PSMD8, RGS16, LMOD3, MBD4, TPCN2, ITPK1-AS1, DDX20, RUNDC3B, CNTNAP2, RAB22A, LOC729603, HSD17B7,
TXNDC12, GPAT4, ZNF124, ATF5, BLZF1, BHLHE41, SGCG, STXBP3, USP49, E2F2, KIZ, CXCR4, ACTG2, AMPH, ACKR3, PCDHB9, GLIPR2, IGFBP3, CYP27B1, H3-3B, GABPB2, SLC35A5, NECTIN3, NKX3-2, PZP,
ADAMTS9, BPIFB1, ANKRD33, SSPN, DUSP19, PCDHB19P, SLC2A1, SLC39A8, IL17RB, AIF1L, MSRA, LHFPL2, ID2, DPYSL4, ID4, ZNF675, SPDEF, C5orf15, RFTN1, RHPN2, TCTN1, HIRIP3, SERPINE2, NCAM2, DKFZP564C152,
CREG1, KRT15, MBTD1, SLC47A1, SEMA6A, PHGDH, PCDH19, PCYOX1, IFNAR1, RASEF, TMEM181

Gene list: knockdownofNR2E3 GSE18431 mcf7:325
Study: GSE18431
